# VDR OE HUMAN GSE5145 CREEDSID GENE 2944 UP

Organism: Homo sapiens
Source: ChEA3 benchmark signatures
Content: genes that go up after a single transcription factor is knocked out, knocked down or overexpressed (GEO study)

Genes (276):
LRRN3, NBL1, KCNK3, GPR137C, HDHD5, ADHFE1, MEST, SPATS2L, GCLC, CD248, TNFAIP6, WSB2, OAF, CACHD1, NME7, EEA1, DOCK11, KCNE4, CDC42EP2, HIF1A, PLBD2, TLCD3A, E2F6, TPX2, PPP2R3A,
TIPARP, OSR1, WASHC2C, FAM91A1, DPP4, IL6, FOXF1, HSD11B1, SLC16A9, HSPA2, CCDC102B, HILPDA, RASL12, COL15A1, PLEKHA2, AOC2, C10orf143, IFNE, RTN4RL2, NEFL, NTHL1, TM4SF1, ZNF385B, CORO6, IGFLR1,
SLC39A14, DAZAP1, NANOS1, BZW1, NOVA1, SEMA3B, THBD, ZNF385A, VEGFA, MAN1C1, TRIM38, CEBPB, PAPPA, ZNF436, CRY1, ACSL3, FMO1, PNPLA3, CNIH3, NUDT4, ENPEP, AKR1C2, CHIC2, DCBLD1, TMTC4,
AVIL, RNF146, MAML2, TXNDC11, CCDC85A, INSIG1, CHUK, SLC39A11, ENPP2, SPIRE1, CRIP1, ST7, SMIM3, AGO2, MPV17L2, WNT2B, GADD45A, SERTAD4, STK24, SLC4A7, CYP24A1, ZFAND6, NINJ1, PLPP5, SYNE3,
ELMOD1, BTC, COL16A1, OSR2, NBEA, SDC1, KCTD20, AKR1C1, ID3, PRELID3A, CSTF2T, DCAF10, USP13, TM7SF2, PER2, CHRDL1, CHST7, ELL2, ZBTB20, G6PD, EIF3J, PRMT6, ZFHX4-AS1, SACS, ACTL6A,
HMGB2, GNA14, AGPAT5, RPS6KA5, ATP1B1, CPA6, LINC00968, COL1A1, VPS13A, TCF7L2, TGFB3, NSDHL, LOX, SLPI, CDC42EP3, TDRD10, HYCC1, ATG5, SULT1C2, NID2, PPP5D1P, GHR, KPNA2, SH3PXD2B, HSPA8,
HHAT, SLC1A5, PELI2, ADAM12, TMEM158, TIMP3, TGFBR2, G0S2, CWC22, SACK1D, SLC25A25, ROM1, MALL, GRAMD4, WASHC2D, RNF175, HMCN1, ITPR1, THBS2, HAS2, GPHN, ACSL1, MIR31HG, TMEM164, ADGRE5,
WDSUB1, EIF4E, EML3, RBBP8, PIR, RASD1, DKK2, GPR68, GDF5, KNSTRN, GAB1, SLC35E2A, SLC19A2, RRAS, AGPAT4, SRD5A3, PAK1, SFRP2, PRMT9, NPM3, MAPK13, MXRA5, ARL5B, AKR1C3, GPR37,
NFKBIA, CNST, GORAB, CTPS1, CYP26B1, LINC01111, PYGL, PIK3R3, SLC35B1, AKIRIN1, IGFBP3, FRMD4A, PDE3B, SLC38A2, PTGER2, COPG2IT1, GUCY1A1, ADAMTS3, PALS2, PROCR, CXCL6, CLMN, SHTN1, SCOC, HTRA3,
ADAMTS1, DOK5, WDR5B, CXCL12, INMT, QPCT, EPS8, LMOD1, SHE, ZHX2, IDH2, SLC7A6, SHB, DOK6, FAM86B1, EDNRA, DCLK1, MFSD6, APBB1IP, CAPNS1, GPCPD1, GPSM2, TNFRSF21, ZFP36, TGM2,
DDIT4, TMEM165, CYP1B1, KCNS1, NEFM, EFL1, DIPK1A, ST7L, HRH1, MAN1A1, NIM1K, ETV5, DPT, TSLP, INPP1, BCAT1, SLC1A1, PPIL1, GEM, PDZRN3, CLDN11, BCL2A1, TMOD1, AGPS, RAB9B,
SCYL2
